Organism: Homo sapiens
Source: ChEA3 benchmark signatures
Content: genes that go down after a single transcription factor is knocked out, knocked down or overexpressed (GEO study)

Genes (298):
AASS, ABAT, ABCD2, ABHD3, ABITRAM, ACACB, ACAT2, ACKR4, ACSS2, ACVR1C, ADAM17, ADAM9, ADIPOQ, ADIPOR2, AKIRIN1, ALDH6A1, ANGPTL2, ANKIB1, AQP7, ARMC1, ARPC1B, ASPN, ATG4A, B4GALT5, BASP1,
BDH1, BLOC1S6, BMPER, C2CD2, C6, C7, CA2, CA3, CAMK2D, CBS, CCND2, CDCA7L, CDH12, CDKN1C, CDNF, CEBPA, CELF2, CHI3L2, CILP, CITED1, COL21A1, COL6A2, COMP, COQ3, CPSF2,
CREBRF, CUTC, CXCL5, CYB5A, DACT1, DBT, DCLK1, DCXR, DENND10P1, DESI1, DHTKD1, DNAAF10, DOCK11, DPYSL2, DUSP4, EDNRB, EEA1, EGR3, ELOVL3, ELOVL6, EMX2OS, ERGIC2, EVI2A, EVI2B, EYA2,
F3, FABP5, FADS1, FAF2, FBN1, FGFBP2, FKBP14, FKBP2, FKBP5, FKBP7, FKTN, G0S2, GCAT, GCDH, GEM, GHR, GLUD2, GNAQ, GNG12, GPAM, GPBAR1, GPC4, GPD1, GPD1L, GPNMB,
GTF3A, GXYLT2, GYG2, H19, HAS2, HLTF, HMGCS1, HNRNPUL2-BSCL2, HOXB7, HP, HS3ST2, HSD11B1, HSPB6, HTR2A, IGF1, IGFBP5, INHBB, IP6K2, IQCH-AS1, IRAK1BP1, ITGA10, ITGA2, ITGA7, ITIH5, KBTBD11,
KCND3, KCNK2, KDSR, KIAA0232, KIF7, KLF15, KPNB1, LAMA2, LAMB1, LBP, LBR, LGALS12, LIFR, LIPG, LPIN1, LPL, LRRC58, LRRN4CL, MAFB, MAMDC2, MARCKSL1, MATN2, MDFIC, MEX3B, MFAP2,
MFAP4, MGP, MLEC, MMP7, MRAP, MT1E, MT1M, MTHFD2, MTIF2, MTMR6, MTR, MVD, MXI1, MYH10, NANOS1, NEXN, NFIA, NFIC, NIPSNAP2, NME5, NPEPPS, NPR1, OGN, OIP5-AS1, OMD,
OMG, OSBPL8, PAPSS2, PC, PCK1, PCSK1, PCSK9, PCYT2, PDE1A, PDE3B, PDE7B, PDGFRL, PDP2, PDPN, PHF20L1, PI4K2A, PIBF1, PKIA, PLAAT3, PLAAT5, PLEKHF1, PLIN1, PLIN4, PLSCR4, PLXDC2,
POLD2, PPP1R1A, PPP2R5E, PRELID3B, PRKAR2B, PTGER3, PTGFR, RAB33A, RAC3, RASD1, REPS2, RERG, RETREG1, RGCC, RHOU, RNF44, ROR1, RPE, RPEL1, RUBCNL, RUSC1-AS1, RWDD4, SCD, SCRG1, SDF2,
SELENOP, SERPINA3, SERPINI1, SESN3, SFRP2, SHISAL1, SHPRH, SLC18B1, SLC27A3, SLFN5, SMOC1, SMOC2, SNX10, SNX9, SORCS2, SORT1, SOX4, SOX9, SPAG1, SPOP, SPRY1, STAG2, STK38L, STMN2, STYX,
SUSD5, SYNC, SYNE3, TANK, TBL3, TCF4, TENM2, TENM4, THRSP, TLCD2, TLE2, TM7SF2, TMEM106B, TMEM123, TMEM150C, TMEM164, TMEM170B, TMEM97, TMTC3, TNFAIP6, TOB2, TOMM6, TOR1B, TPRG1, TRA,
TRIB2, TSPAN15, TUBB2B, TXLNG, TXNDC12, UCP2, UQCR10, UTP23, VASH2, VBP1, VIT, VPS4B, WDR35, XPNPEP2, ZBED3, ZCCHC9, ZHX1, ZNF106, ZNF117, ZNF25, ZNF385D, ZNF436, ZNRF3

Experiment: MYC KD HUMAN GSE57538 CREEDSID GENE 1754 DOWN
